AC017048.4-ASO_G0224577_02-DEGs
Homo sapiens, Enrichr library FANTOM6 lncRNA KD DEGs

Set type: genes differentially expressed after knockdown, knockout, mutation or overexpression of the named gene
Resource: https://fantom.gsc.riken.jp/6/

Up-regulated or higher (222):
ABCB4, ABCD4, ACSL3, ACTR6, ADAMTS5, ADGRG1, ALAS1, ALDH1A1, ALDOC, ANKRA2, ANXA2R-AS1, APOC1, ARVCF, ASNS, ATF3, ATF4, ATP6V1G2, ATP6V1G2-DDX39B, BDH2, BEX1, BEX4, BMF, BTG2, BTN3A1, CA11,
CA5B, CAMK1G, CASP4, CD163L1, CD36, CD40, CDIP1, CDKN1C, CEBPZOS, CEND1, CFH, CHMP1B, CIDECP1, CIRSR, CLK1, COQ10A, CORO6, CRIP2, CRYL1, CSRNP3, CTSF, CTSS, CTXN1, DDIT3, DHRS2,
DHRS3, DHX40, DLX2, DMKN, DNAJC18, DRC10, DTNA, EPHX2, ERV3-1, ERV3-1-ZNF117, ETV7, EVI2A, FABP4, FAM171B, FAXDC2, FBXL8, FBXO25, FBXO32, FCHO1, FGD4, FKBP1B, FMO4, GCHFR, GDF15, GJD3,
GMFG, GOLGA8B, GPR162, GSTM4, GSTZ1, GTF3C3, HBP1, HMGCS1, HMGXB3, HNRNPH2, HOTAIR, HOXA6, HSPA13, HSPA1B, HVCN1, ICAM1, ICAM5, IDI1, IFI16, IFI30, IFRD1, IFT70A, JAKMIP2, KBTBD3, LDAF1,
LEKR1, LIF, LINC00243, LINC00954, LINC02210, LINC02432, LINC03040, LMTK3, LOC105369187, LPAR6, LPIN1, LURAP1L, LY6S-AS1, LYST, MAP1LC3A, MAPK11, MAPRE3, MELTF, METTL27, MINDY3, MIR3189, MORN4, MPZ, MTUS1, MXD1,
NAMPT, NBR2, NDRG4, NEURL1, NFKBIE, NKAPL, NMRAL2P, NR1H3, NR2C1, NTNG2, OSGIN1, OTULINL, PDRG1, PFKFB2, PIANP, PIH1D2, PIK3IP1, PLA2G4C, PLD1, PLPP2, PLPPR4, POLR2B, PPARGC1A, PPP3CB-AS1, PRELID3A,
PRKAB2, PRPF40B, PTGIR, PUS7L, QPRT, RAB33A, RAET1G, RBM43, REEP6, RENBP, RETSAT, RGL3, RGS14, RGS2, RHOB, RRAD, RSRP1, RTN2, RUFY3, SCG5, SDCBP2, SELENBP1, SEMA4D, SERAC1, SERPINB2,
SESN2, SLC13A3, SLC15A3, SLC16A4, SLC38A9, SLC67A1, SLC7A14, SLU7, SMOX, SMPDL3A, SP140L, SPATA20, SPATA7, SPMIP4, SPTLC3, SQSTM1, STMN3, SULF2, SUSD6, SV2A, SYT11, TCEAL7, TCN2, TMEM154, TMEM198,
TMEM205, TNFAIP2, TNNT1, TP53INP2, TRAF1, TRIB1, TRIB3, TSC22D3, TTC21A, TXLNB, TXNRD1, ULBP3, VAT1L, WBP2, WDR48, ZC3H12C, ZFYVE1, ZIM2, ZNF286B, ZNF506, ZNF610, ZP3

Down-regulated or lower (136):
- ABHD12 (abhydrolase domain containing 12, lysophospholipase)
- ACSF3 (acyl-CoA synthetase family member 3)
- ACTG2 (actin gamma 2, smooth muscle)
- AGO2 (argonaute RISC catalytic component 2)
- ANKLE2 (ankyrin repeat and LEM domain containing 2)
- ARL6IP6 (ARF like GTPase 6 interacting protein 6)
- ARPC5 (actin related protein 2/3 complex subunit 5)
- ATAD3A (ATPase family AAA domain containing 3A)
- ATAD3B (ATPase family AAA domain containing 3B)
- B4GALT5 (beta-1,4-galactosyltransferase 5)
- BMAL2 (basic helix-loop-helix ARNT like 2)
- C12orf75 (chromosome 12 open reading frame 75)
- C1QBP (complement C1q binding protein)
- C1QTNF2 (C1q and TNF related 2)
- CALM3 (calmodulin 3)
- CAMK1D (calcium/calmodulin dependent protein kinase ID)
- CARM1 (coactivator associated arginine methyltransferase 1)
- CBFB (core-binding factor subunit beta)
- CCDC18 (coiled-coil domain containing 18)
- CCDC50 (coiled-coil domain containing 50)
- CCNF (cyclin F)
- CDCA7L (cell division cycle associated 7 like)
- CEP85 (centrosomal protein 85)
- CMC2 (C-X9-C motif containing 2)
- CMTM4 (CKLF like MARVEL transmembrane domain containing 4)
- COL4A1 (collagen type IV alpha 1 chain)
- COL4A2 (collagen type IV alpha 2 chain)
- COPS6 (COP9 signalosome subunit 6)
- CRPPA (CDP-L-ribitol pyrophosphorylase A)
- DENR (density regulated re-initiation and release factor)
- DERA (deoxyribose-phosphate aldolase)
- DIP2B (DIP2 acetate--CoA ligase B (putative))
- DLG5 (discs large MAGUK scaffold protein 5)
- DMXL2 (Dmx like 2)
- E2F4 (E2F transcription factor 4)
- E2F8 (E2F transcription factor 8)
- EFCAB14 (EF-hand calcium binding domain 14)
- EIF2AK4 (eukaryotic translation initiation factor 2 alpha kinase 4)
- FGF5 (fibroblast growth factor 5)
- FLNA (filamin A)
- FRAS1 (Fraser extracellular matrix complex subunit 1)
- GABPB2 (GA binding protein transcription factor subunit beta 2)
- GAP43 (growth associated protein 43)
- GLIPR2 (GLI pathogenesis related 2)
- GLS (glutaminase)
- GNA12 (G protein subunit alpha 12)
- GNB1 (G protein subunit beta 1)
- GOLGA3 (golgin A3)
- GRK6 (G protein-coupled receptor kinase 6)
- HFM1 (helicase for meiosis 1)
- HPCAL1 (hippocalcin like 1)
- HS3ST3A1 (heparan sulfate-glucosamine 3-sulfotransferase 3A1)
- HSF1 (heat shock transcription factor 1)
- IMPA2 (inositol monophosphatase 2)
- ITGAE (integrin subunit alpha E)
- KLHL18 (kelch like family member 18)
- KRAS (KRas proto-oncogene, GTPase)
- LAMA1 (laminin subunit alpha 1)
- LASP1 (LIM and SH3 protein 1)
- LMNB2 (lamin B2)
- LOXL1-AS1 (LOXL1 antisense RNA 1)
- LTBP2 (latent transforming growth factor beta binding protein 2)
- MAZ (MYC associated zinc finger protein)
- MGAT5 (alpha-1,6-mannosylglycoprotein 6-beta-N-acetylglucosaminyltransferase)
- MIR106B (microRNA 106b)
- MIR3138 (microRNA 3138)
- MLXIP (MLX interacting protein)
- MRGPRF (MAS related GPR family member F)
- MRPS6 (mitochondrial ribosomal protein S6)
- MYCBP2 (MYC binding protein 2)
- NADK (NAD kinase)
- NPLOC4 (NPL4 homolog, ubiquitin recognition factor)
- NRGN (neurogranin)
- NSL1 (NSL1 component of MIS12 kinetochore complex)
- NUP155 (nucleoporin 155)
- NUP50 (nucleoporin 50)
- NXT1 (nuclear transport factor 2 like export factor 1)
- OXTR (oxytocin receptor)
- PACS2 (phosphofurin acidic cluster sorting protein 2)
- PDE4A (phosphodiesterase 4A)
- PIGG (phosphatidylinositol glycan anchor biosynthesis class G (EMM blood group))
- PIP5K1C (phosphatidylinositol-4-phosphate 5-kinase type 1 gamma)
- PLEKHA5 (pleckstrin homology domain containing A5)
- PLOD2 (procollagen-lysine,2-oxoglutarate 5-dioxygenase 2)
- POGZ (pogo transposable element derived with ZNF domain)
- POLD2 (DNA polymerase delta 2, accessory subunit)
- PPP3CA (protein phosphatase 3 catalytic subunit alpha)
- PRPS2 (phosphoribosyl pyrophosphate synthetase 2)
- PRSS12 (serine protease 12)
- PTPRF (protein tyrosine phosphatase receptor type F)
- PTPRS (protein tyrosine phosphatase receptor type S)
- RANGAP1 (Ran GTPase activating protein 1)
- RASSF3 (Ras association domain family member 3)
- RBBP8 (RB binding protein 8, endonuclease)
- RMRP (RNA component of mitochondrial RNA processing endoribonuclease)
- RN7SK (RNA component of 7SK nuclear ribonucleoprotein)
- SGCB (sarcoglycan beta)
- SLC2A9 (solute carrier family 2 member 9)
- SLC36A4 (solute carrier family 36 member 4)
- SLC5A3 (solute carrier family 5 member 3)
- SNORD14E (small nucleolar RNA, C/D box 14E)
- SPHK1 (sphingosine kinase 1)
- STK10 (serine/threonine kinase 10)
- SUDS3 (SIN3A corepressor complex component SDS3)
- SUMO3 (small ubiquitin like modifier 3)
- SVEP1 (sushi, von Willebrand factor type A, EGF and pentraxin domain containing 1)
- SYDE1 (synapse defective Rho GTPase activating protein 1)
- SYNJ2 (synaptojanin 2)
- TACC3 (transforming acidic coiled-coil containing protein 3)
- TAGLN (transgelin)
- TATDN2 (TatD DNase domain containing 2)
- TEAD1 (TEA domain transcription factor 1)
- TMEM171 (transmembrane protein 171)
- TMEM200B (transmembrane protein 200B)
- TOP2B (DNA topoisomerase II beta)
- TRNP1 (TMF1 regulated nuclear protein 1)
- TRRAP (transformation/transcription domain associated protein)
- TSPAN9 (tetraspanin 9)
- TUBBP1 (tubulin beta pseudogene 1)
- TULP4 (TUB like protein 4)
- TXNDC5 (thioredoxin domain containing 5)
- UBASH3B (ubiquitin associated and SH3 domain containing B)
- USP31 (ubiquitin specific peptidase 31)
- USP34 (ubiquitin specific peptidase 34)
- USP37 (ubiquitin specific peptidase 37)
- VAV2 (vav guanine nucleotide exchange factor 2)
- VKORC1L1 (vitamin K epoxide reductase complex subunit 1L1)
- VOPP1 (VOPP1 WW domain binding protein)
- WDR77 (WD repeat domain 77)
- WTIP (WT1 interacting protein)
- XPO6 (exportin 6)
- ZBED4 (zinc finger BED-type containing 4)
- ZNF512B (zinc finger protein 512B)
- ZNF670-ZNF695 (ZNF670-ZNF695 readthrough (NMD candidate))
- ZNF71 (zinc finger protein 71)
- ZNF749 (zinc finger protein 749)
